Organism: Homo sapiens
Source: Enrichr library LINCS L1000 Chem Pert Consensus Sigs
Set type: genes differentially expressed after treatment with a drug or compound
Resource: https://maayanlab.cloud/sigcom-lincs/#/Download

Up-regulated or higher (245):
FOXC1, FLG, PRTN3, STK17A, TMEM131, SEL1L3, SGMS1, CPM, ESR1, RAB38, AQP3, CYP26B1, ARG1, SERPINB9, CA2, CLEC3B, CDK13, CD1C, CGA, CREBBP, ERI2, CCDC86, SFN, ACKR1, RASGRP1,
BPIFA1, SPRR1B, PHACTR2, PLA1A, PTPRZ1, TXNDC9, ALCAM, CLCA4, NOTCH2NLA, CIT, UGCG, GULP1, SIGLEC15, CTBP2, KRT6A, PPM1B, NFIB, LAMP3, CALML4, TMC5, CLU, HOXA1, FNDC3A, CCL19, CAV2,
IFI27, E2F2, FUBP3, KRT10, LPCAT1, HOPX, PYCARD, SHROOM2, PRDX2, AZU1, TGFA, DCLK1, KRT17, CLCA2, BDNF, SERPINB3, TP63, TARP, ORC1, TUFT1, MSMB, ALPL, CCL17, LGALS1, KRT15,
AHNAK, SERPINB5, PRPF19, GOLT1B, BTG1, CRABP2, EIF1AX, SASH1, ATP5MF, SLC30A1, LITAF, PERP, DEFB4A, HELLS, TRAPPC3, IER2, CRIM1, DUSP5, TSPYL5, CAVIN3, CLDN1, PFDN4, TACSTD2, SPRR1A, TRAPPC2,
OLFM1, C4BPA, KRT2, EREG, SPRR2B, ZFX, KRT23, SLC4A1, AKAP7, CASP2, ANXA1, PRG2, MFAP3L, UPK1B, S100A7, KRT14, AXL, LMO4, IVL, CDK14, HTATIP2, BASP1, IRX4, NR3C1, PDCD4,
COL4A5, CD1B, NT5E, VAMP8, MAP7, LY75, KRT6B, ADO, RNF6, MPO, CALML3, P4HB, CLC, CYP1B1, KRT16, YTHDF2, RAB11FIP1, KRT1, CCL13, RAB25, SLFN12, PAK1, LCE2B, LSM5, SLC15A2,
GSTP1, CWH43, IFT25, DSC1, HOXB5, HOXC6, DNAJC7, HBD, MKRN1, LGALS2, MYO1B, MALL, GBA3, MT1E, SMC1A, KRT5, ELANE, CD8A, ARHGAP29, GSTA1, CTSG, PPL, EZR, AHSP, ASRGL1,
CST7, LST1, CXCL14, STIL, ADIRF, TBL1XR1, CPA3, CTSW, PLEKHF2, CSNK1A1, AQP1, RAD23B, FAM3C, CD40, ZNF267, UBB, DKK1, CST6, ZNF468, MYBL1, HAL, NFATC3, FSTL1, KIF20A, ALDH1A3,
WEE1, HLA-DOB, AZGP1, SLAMF7, FSCN1, TEX30, DEFB1, CREB3L2, CRYM, APLP2, DSG1, THBD, RBM3, NDNF, DNAJA3, CCNF, S100A2, RNASE3, NKG7, COL15A1, GNG12, HMGB3, SPINK5, E2F8, ISG15,
HOXC10, MS4A1, PUDP, FBXO28, TXNIP, FABP4, COXFA4, NEFH, XCL1, CSTA, CD59, SLC22A4, PKP1, DNA2, FCER1A, COX8A, DPY19L1, STAT3, CDSN, MYCL

Down-regulated or lower (246):
SNRPB, MAGEA6, TNNC1, MYRF, EPS8L3, IFRD2, PRKCA, RAB15, CCNG1, ROCK2, PCP4, ZBED2, DHRS2, AEBP1, STUB1, ENTPD6, MLXIP, SRSF5, TRAF5, CAMTA1, ZFHX4, EPYC, VILL, APBB2, NDRG1,
CHI3L2, QPRT, WT1, CKB, AKR7A2, LGR5, COLEC12, RBP4, SRPX, ZMIZ1, GATA6, TPST1, EIF1AY, SCNN1A, LAMP5, C5AR1, ACKR3, ACOX2, HK2, CBS, GPX2, SCG5, AHSG, SSBP2, LTA4H,
FAM171A1, SLPI, HACD1, RARRES1, RHOBTB1, ZW10, PNMA2, APOA2, KDM5D, ASNS, SLC39A14, NRCAM, MMP1, RGS1, MAGEA3, TCEAL2, GPRC5B, TBX2, G3BP1, PLCB4, DHRS7, BABAM2, MUC16, CAD, IRF1,
ASAP2, TNFSF13, RHBDF2, PLCB1, ACAA1, RGS2, TF, CYFIP2, SERPINA1, LGALS3BP, CHI3L1, DDRGK1, DDR2, PLLP, TPM4, IDH3B, CP, TENM3, PCNA, PDLIM3, DENND5A, COL6A1, TMEM230, DNTT, HOMER1,
PEG3, TOX, ICAM2, JAM3, CHST11, WASF1, APOA1, MRPS30, CDS2, GNAS, PFKP, SOBP, MEIS1, THBS2, VEGFA, PAN2, PTGER2, PDE4DIP, MPPED2, GCH1, DNM1L, MLF1, PFKL, ABHD11, PTGER4,
TYMS, BHLHE41, CAPN3, RPS4Y1, AGAP1, AOC1, MSLN, DOK5, TNFRSF10B, ACSS3, CD14, LSS, LGALS4, ADGRL2, DOCK4, SPARC, CEMIP, PCDH9, SQSTM1, CTPS1, PITX1, ODAM, TUBB2B, FN1, CXCL3,
TSPAN8, FOXG1, ALDOC, HAS2, LIPG, VPS16, SPOCK2, CTSB, LOX, MUC2, RNF130, FCGR2A, ATF3, MN1, XAF1, AK4, PDZRN3, MAGEA12, SMC6, MOXD1, FAM107A, ZSCAN18, TBC1D16, HPCAL1, GREM1,
MKKS, SH3TC1, DLK1, AFP, TKT, NID2, ABAT, NEBL, HMGCS1, L1CAM, PANK2, MTUS1, INSIG1, RGS5, OPHN1, ODC1, NPC1, STC1, RBCK1, LAMB1, PHYH, SLC39A4, PFKFB3, COL9A3, RIMS3,
PEG10, ID3, IMPDH2, TNNT1, EGFL6, PKM, EPHB2, RHOBTB3, SCD, MTA1, RGS16, GMDS, LPIN1, SYT11, CDH17, TNFSF4, RNF144A, ASS1, GPC3, SLCO4A1, COL6A3, MICAL1, BGN, TFF1, ITM2A,
ARHGAP32, ZC2HC1A, TGFB1I1, RBM34, SLC2A3, LEF1, PLEKHB1, AUTS2, ASL, DACT1, IQGAP2, SNAI2, ENO2, AHCY, CST1, SQLE, RRAGD, CCNB1, TFF2, GASK1B, INHBA

Gene list: Adaprev
